Gene list: 1-Naphthyl Isothiocyanate-30 mg/kg in Corn Oil-Rat-Kidney-3d
Species: Rattus norvegicus
Database: Enrichr library DrugMatrix
Set type: genes differentially expressed in rat or human cells and tissues after a compound
Resource: https://ntp.niehs.nih.gov/drugmatrix/

Up-regulated or higher (305):
Hdip1, Tmem147, Usp2, Pfdn5, Gamt, Ethe1, Lyz2, Bckdhb, Ugp2, Khdc4, Gstp1, Selenbp1, Hmgb1, Snn, Acadvl, Wls, Kgd4, Mrps33, Rps8, Dnaja2, Nme2, Timm8a1, Map2k5, Abhd14a, Ivd,
Vipr1, Zfp746, Rps15, Faap24, Eci3, Rpl13a, Bri3, Prodh1, Ugdh, Ifrd1, Pold4, Atp6v1f, Folr1, Auh, Hrk, Rps10, Spon2, Rps19, Uqcrc2, Glul, Mgat3, Ndufb5, Tacr1, Sstr2, Rpl32,
Pkib, Osgin1, Katnbl1, Wfdc2, Gpha2, Rnf19a, Tns1, Ciao2b, Perp, Kcna2, Wtap, Rpl29, Pbld1, Dpys, Hdac6, Acadl, Rps17, Akap4, G0s2, Tmed10, Ndufs2, Cstb, Dapk1, Dcn, Abhd8,
Pklr, Ghdc, Oplah, Son, Txnip, Chd1l, Slk, Lamtor2, Immt, Psme1, Pld2, Use1, Slc38a3, Rpl35a, Spcs3, Cth, L3hypdh, Ankrd13c, Hspa8, Rhoc, Ftcd, Pkd2, Haao, Atp5f1c, Rnls,
Gnmt, Crb3, Timm21, Tbca, Zfp36, Slc22a12, Churc1, Trap1, S100b, Luc7l2, Kti12, Fcgrt, Lad1, Apoe, Fuca1, Mrps7, Acaa2, Ehhadh, Rai14, Rpl10, Ndufv2, Ubl3, Shmt2, Dusp2, Etfb,
Pnpt1, Timm10, Selenoh, Cnn3, Pccb, Vps51, Pfdn1, Leng9, Gadd45a, Ppp1r1a, Ctsh, Bcap31, Glyatl2, Vdac3, Cryab, Ndufa10l1, Esd, Isca2, Rps20, Uqcrh, Rpl6, Cyp1a1, Vmp1, Tmlhe, Atp6v0b,
Carhsp1, Rpl23, Mrps5, B3GNT1, Khk, Esam, Ndufb8, Tgoln2, Park7, Gsta2, Id2, Chmp5, Anxa1, Banf1, Zfand6, Macrod1, Lage3, Fmc1, Nudc, Nptxr, Upb1, Adra1b, Rps3a, Sik1, Acss2,
Polr2i, Tmem252, Cebpd, Rarres2, Aadat, Btg2, Adtrp, Tmem205, As3mt, Nr1h4, Slc6a18, Emc2, Fos, Nipsnap1, Plpbp, Fxyd2, Jun, Baat, Acyp1, Mcee, Cdo1, Eif4a1, Urod, Echdc2, Serpini2,
Slc25a25, Rnase4, Ezr, Mrps35, Rsl1d1, Adora3, Atp5po, Gsta3, Rida, Nfe2l2, Rps7-ps20, Cct2, Sars1, Mag, Itm2c, Ibsp, Ccng1, Fmo5, Atf3, Rexo2, Ddit4l, Tmem50a, Srrm2, Smagp, Gpx3,
Tmem223, Tnf, Hsd17b10, Mrpl53, Abtb2, Pcsk7, Vegfa, Tagln2, Sptlc1, Vnn1, Rnaset2, C5h1orf210, Rrp7a, Hacl1, Fzd5, Erlin1, Tsc22d3, Akr7a3, Ptcd3, Hadh, Rpl21, Capn15, Rps11, Kmo, Cyb5a,
Ndufs7, Acaa1b, Dnajc8, Gss, Chst10, Plaat3, Gnpnat1, Farsb, Pacc1, Cisd1, Pabir1, Slc22a7, Mrpl21, Atp1a3, Smad5, Fth1, Ctsl, Amfr, Gclc, Mrpl28, UGT1A6, Psma2, Pck1, Ptpn7, Ppp1r36,
Hadhb, Manf, Depp1, Rps6, Pdcd6ip, Trappc6a, Cox7a2l, Gchfr, Nme3, Umod, Lyplal1, LOC494529, Gnb1, Gstt3, Rps5, Eef1b2, Guk1, Tm9sf2, Tln2, Lias, Pxmp2, Clpx, Txn1, Med21, Pip4k2c,
Hoga1, Ppp4r3a, Decr1, Etnk1, Hmga2

Down-regulated or lower (295):
Ctdsp1 Cxxc5 Slco1a1 Pdia3 Cpd Tmem14c Acsm2 Apoo Plekhb2 Echs1 Plbd2 Cltrn Rack1 Ciapin1 Pgrmc1 Thada Mrfap1 Rbpms2 Shb Dohh Abhd17c Tff3 Fbxw5 Slc22a1 Fahd1
Rhcg Sc5d Atp5mc1 Msrb1 Fgf9 Spp2 Psmd2 Commd8 Dek Dpp7 Asic3 Ggh Psph Pgk1 Hsbp1 Serpina3c Atp5pb Skap2 Cisd3 Ap2m1 Scnm1 Calm2 Slc22a5 Egf Ahcy
Sert1 Nlgn2 RGD1564906 Coa5 Prph Idh3g Glb1 Snx6 Mgst1 Slc25a3 Lamtor1 Atp5f1d Selenop Eif4e2 Rraga Nherf1 Mrps12 Plcg1 Ndufa5 Furin Wdfy1 Defb1 Tuba1b Cox19 Eif4g2
Cox5a Comt Nat8f3 Prxl2b Ndufb10 Nedd4 Lrp2 Myh9 Kmt5a Slc19a1 Slc22a2 Gatm Anp32a Ccdc47 Spp1 Pdk2 Usp14 Hpgd Ranbp1 Phb2 Ddx6 Dusp7 Mdh2 Cx3cl1 Irak1
Anpep Calml4 Laptm4b Sephs2 Smpd1 Sephs1 Epcam Slc25a4 Col4a1 Ddc Cbs Enpep Imp3 Zfp36l1 Slc38a2 Ppp2r1b RGD1565889 Gdi2 Stip1 RT1-Da Nrep Tst Ndrg1 Htra1 Casr
Fads1 Atp6v1a Fmo3 Slc7a7 Samm50 Acta2 Npm1 Col4a5 Arid2 Eif5 Prc1 Tatdn2 Ldha Mgll G6pc1 Slc27a2 Pllp Clp1 Slc17a5 Slc31a2 Agxt2 Atp5mc2 Ppp1cc Glod5 Fbln5
Selenow Slc3a1 Dgkg Cfl1 Sar1b Bckdk Slc37a4 Galnt11 Uso1 Cryz Kifc1 Sult1e1 Hexa Cnpy3 Akr1a1 Cdc42 Mrpl16 Scamp2 Mrpl17 Crym Crtap Hsd11b2 Tubb5 Plpp3 Palm2akap2
Hspa5 Prmt2ip Calb1 Acsl4 Babam2 Sumo3 Sfrp2 Ctbp1 Atp5mc3 Rnf10 Eln Fahd2a Pth2r Acy1 Mpst Slc25a45 Rab11b Fbxw11 Pttg1ip Adi1 Tmem51 Cbx6 Cycs Atp6v1c1 Pgam1
Retsat Ephx2 Atp1b1 Vps29 Sptbn1 Copb2 Igsf11 Wbp2 Uap1l1 Bex3 Ak3 Aspa Trim35 Fmo1 Fbp1 Grn Alb Cd63 Sparc Slc4a4 Slc22a18 Calm3 Abhd14b Dlat Nubp1
Igfbp5 Degs1 Apoc1 Mpc1 Hp Maf Dio1 Slc6a8 Vdac2 Dmgdh Pah Tmbim6 Iah1 C13h1orf115 P4hb Ctsd Col6a3 Ces1c LOC302085 Atp6ap2 Scoc Nit1 Dcxr Slc25a10 Dab2ip
Rnf5 Canx Ptprj Rtl8a Ybx1 Rpsa Tubb4b Fabp1 Eef2 Cxcl12 Pgap6 Bkgd Trak1 Lrpap1 Eps8 LOC685548 Cdk1 Rbm8a Ehd1 Slc16a1 Sdcbp Msmo1 Dao Apcs Ltbp4
Rab11a Slc40a1 Dus1l Emc10 Mxd4 Tollip Krt7 Acadm Hnmt Trir Gc Proc Hao2 Rnf128 Tpp1 Klf9 Glmp Dstn Klk1b3 Stmn1
